KIAA1586
Homo sapiens, CM4AI KOLF21J CRISPRi Gene Perturbation Atlas, Harmonizome

Up-regulated genes (239):
ANK2, CEBPA, CPHXL2, TSPAN1, GPR75, KCNJ9, ADRA1D, PCDHGB4, PTGER4, KLK15, C1orf87, FAM90A12, SELE, ELOVL3, MAPDA, SCAMP3, CCER2, NMUR2, ETV2, PCDHB12, EGFLAM, CACNG1, SMPD3, CD19, C1QL3,
KLHL26, MPPED1, MAJIN, AK4, PCDHGA11, TPPP3, KCNA6, ICMT, TMEM255A, ITGAM, MTERF3, COPZ2, TMDD1, CSF1R, MPDU1, B3GNT9, LGR5, HHATL, CFAP61, CLEC4D, CARD18, EVPL, PRSS22, PTGIR, RNASE4,
EPHX2, GPR84, ABCG8, SORCS1, MYO16, ARHGAP33, TBX1, LOC112694756, ANGPTL5, PTGER2, OR5V1, SPMIP3, FEM1B, APOF, LRRC73, TMEM235, APH1B, MAP3K1, CABP1, PRDM13, TEKT2, TAF7, PON1, PSKH2, ACKR2,
MXRA5, GOLGA8T, BAK1, LKAAEAR1, BARHL1, TLDC2, ZNF541, DNAJB13, DUXB, NIN, FAM81B, CCNI2, ZNF98, EPHB3, TRADD, DSCC1, CFAP47, TRIB1, CXorf58, RESF1, MSMP, TSPAN3, OTOS, HJV, OR14A2,
PIAS2, SYNPO, GRID2IP, CELA3A, ITGB3, PPP1R27, ADAMTS18, SPAG6, PABPC1L2B, ADAM18, NR5A1, CDCP2, FLRT3, OVCH2, GMFG, SSTR1, TRIM59, TMEM86A, TEX12, TLK1, UBXN6, ATP13A2, C6orf118, ASAH2, GXYLT1,
RXFP2, ADAM2, PIWIL1, TRAPPC8, CABP4, NRROS, LMNTD1, SGCG, FRMPD1, ZNF217, LRRC55, ADH1B, CENPM, BET1, ADCY7, LRG1, SDR16C5, LAMP3, MAS1, GGTA1, RESP18, PHF6, HAX1, HMGCLL1, CLPSL1,
GCC2, EFCAB9, SPINT4, TSLP, CAPN12, CCNQ, TNNT1, POTEJ, ABCD4, PCDHGB1, FASTKD5, ADAT3, SCT, CRYBB2, SUN3, PDK4, IFIT2, GAD1, ADSS1, INO80E, UCP3, IDUA, COX6A2, KYNU, ATP6V0D2,
SLC52A2, DLK2, PCDHB11, HAPLN2, GJA3, OR56A3, CMTM5, RSPH4A, ALAS2, NFIX, C11orf16, BDKRB2, RAB43, SYNDIG1L, TPH1, MYF6, ZNF441, FOSB, OR4E2, C1orf162, KCNS1, TRMT44, JPH1, HLX, C11orf87,
ZNF208, TPBGL, NOMO1, LY96, APOL5, RFWD3, QRFP, PANX1, C1orf53, OSER1, USP7, GSTA1, CARD14, CARMIL3, IGIP, GARIN4, WT1, CDRT15L2, MEIKIN, TAS2R60, OR56A4, DYRK4, SDS, COPB1, LY6K,
GP5, TMEM168, MID1IP1, IL25, CCDC13, BAHCC1, ASIC4, USH1C, CYP21A2, LRRD1, SOX30, SLC26A4, KCNMA1, CRYGB
